Organism: Rattus norvegicus
Source: Enrichr library Drug Perturbations from GEO
Set type: genes differentially expressed after treatment with a drug or compound
Resource: http://www.ncbi.nlm.nih.gov/geo/

Up-regulated or higher (262):
Slc25a17, Asb2, Errfi1, Ctbp1, Ttc3, Col1a2, Mgst2, Mgp, Lpl, Spry1, Atp1b3, Hsp90ab1, Pgm5, Rpl12, Ywhaz, Huwe1, S100a10, Pabpc4, Ifngr1, Cxcl1, Igf2, Nfkbia, Myl3, Cish, Eif4a2,
Socs3, Psmd11, Rpl22, Dnaja2, Tmod1, Ucp3, Dab2, Eif5, Il6r, Chad, Grb10, Rrad, Psma6, Txnrd1, Glul, Atp5f1b, Timp1, RT1-CE12, Scn1b, Tcap, RT1-T24-4, Tspan8, Trim54, Lgals3, Atp2a2,
F2r, Klf9, Map1lc3b, Mt1a, Prdx2, Igfbp3, Pdia6, Sult1a1, Il6, Sdcbp, Slc28a2, Icam1, Crispld2, Myh7, Fth1, Svil, Ppard, Cdc42, Ppp1cb, Cox5a, Stk10, Nxf1, Adrb2, Hnrnpab, Gyg1,
Mapkapk3, Ndufs7, Ckm, Napa, Vcp, Selp, RT1-CE16, Sqstm1, Psme1, Rps6, Rps2, Ybx1, Litaf, Auh, Ptpn1, Nucleolin, Lcn2, Psma7, Cebpd, Rgcc, Il4r, Uqcr11, Arl4a, B2m, Eif3d,
Eif5b, Hnrnpf, Metap2, Pvalb, Rhob, Cfb, Rab11fip3, Nedd4, Csnk1d, Pdlim1, Sparcl1, Rpl19, Hp, Ackr3, Cpt2, Pnoc, Psmb4, Pde4b, Adm, Ifitm3, Acadl, Ugdh, Clec10a, Gnai3, Txnip,
Coxfa4, Aldh6a1, Dnaja1, Akap12, Rps12, Junb, LOC100361879, Psme2, Btg1, Rpl17, Actn2, Gnas, Mrfap1, Ctss, Eif4ebp1, Nnt, Pxn, LOC100365106, Adcy2, Pla1a, Lyve1, Klhdc3, Xdh, Acat1, Sod2,
Col1a1, Col3a1, S100a8, Mybpc2, Rps3a, Ccnl1, Zfp36, Cebpb, Mstn, Ndufs6, Slc41a3, Hmox1, Rpl15, Rps5, Myc, Mdh2, Gpd2, Plec, Pecam1, Cnn3, Rps29, Clu, Cyp27a1, Rps24l7, Cox8b,
Znrf1, Gadd45a, Cd14, Rpl23, Atp1a2, Tcp11l2, Imp3, Cdc42ep3, Cst3, Nfkb1, Ampd1, Sdc4, Atp2a1, Serpina3n, Rbfox2, Mt2, Hspa8, Paics, F2rl1, Rps11, Myh6, Rpl30, Ece1, Mycbp2, Rpl36,
Lamc1, Aqp1, Angpt2, Ccng1, LOC100363434, Nr4a1, Serping1, Plagl1, Wipf3, Tsc22d1, Zfp106, Pawr, Picalm, mt-Nd1, Ldha, Hk2, Ppp2r5a, Grina, Tufm, Rpl12l2, Tnfrsf1a, Slc3a2, Trim63, Pros1, RT1-A2,
RT1-A, Cox6a2, Ndufb10, Hras, Nek7, Gapdh, Ahnak, Slc25a4, Myh2, Hsp90aa1, Gas6, Pygm, Slc25a5, Pdk4, Gsta1, Ubb, S100a9, Cox6b1, Pim3, Anapc5, Atp5po, Cxcl10, Cnksr3, RT1-Cl, Ndufv2,
Ddx3x, Nop58, Nme2, Sgk1, Eef2k, Ca3, Mapk14, Aldoa, Aldh2, B4galt6, Irf1, Mybpc1

Down-regulated or lower (337):
Acaa2, Acadm, Acadvl, Acta1, Acta2, Actc1, Actg1, Ak1, Akr1a1, Alas1, Ankrd1, Ap2m1, Aph1a, Apoe, Arf1, Arfgap2, Arpc5l, Asph, Atf3, Atp1b1, Atp5f1d, Atp5mc1, Atp5pb, Atp5pd, Atp5pf,
Atp6ap1, Becn1, Bgn, Bhlhe41, Bin1, C4b, Ca4, Cacng1, Calm3, Capns1, Casq1, Cav3, Cbfb, Ccnd3, Cd151, Cd24, Cd63, Cd81, Cdc34, Cdc37, Cfd, Cgrrf1, Chrna1, Chrnb1, Cited2,
Ckmt2, Clcn1, Cluh, Cnbp, Coa5, Cox4i2, Cox5b, Cox6a1, Cox7a2, Cox7b, Cox8a, Cpa1, Cpt1a, Cpt1b, Crip2, Cryab, Cs, Csde1, Csnk2b, Csrp3, Ctdsp1, Ctsd, Ctsl, Cuta, Cxcr4,
Cxxc5, Cyc1, Cycs, Cyth2, Dact2, Dapk2, Dbi, Dbp, Dcaf6, Ddit3, Ddr1, Des, Dlat, Dlk1, Dlst, Dnaja3, Dnaja4, Dusp1, Dynll1, Eef1a2, Eef1g, Eef2, Efna1, Egfl7, Egr1,
Eif2s3, Eif4e2, Emp1, Eno1, Eno3, Epn1, Fabp3, Fabp5, Fau, Fbxw5, Fis1, Flot1, Fos, Foxs1, Ftl1, Fxyd1, G0s2, Gabarap, Gm2a, Gng5, Got1, Gpd1, Gpx1, Grn, Gstk1,
H1f0, H19, Hadhb, HBA1, Hbb-b1, Hibadh, Hmgb1-ps33, Hspa1a, Hspb6, Id1, Id3, Idh2, Irs1, Jph2, Jun, Kcnc4, Klf10, Klhl41, Klk1, Lamtor1, Larp1b, Ldhb, Lgals1, Lmna,
Hbbl1, LOC100362049, LOC100362110, LOC100364212, LOC100366233, LOC257642, Micos13, LOC687048, Rpl32l3, Stmp1, Loxl1, Lta4h, Lum, Map1lc3a, Map3k12, Mapk3, Mapk6, Maz, Mdh1, Meox2, Mfge8, Mgll, Mgst3, Mmp14, Morf4l2,
Mpc1, Mrpl23, mt-Co1, mt-Co2, mt-Co3, mt-Cytb, mt-Nd2, mt-Nd4, mt-Nd5, Myadm, Mybph, Myf6, Myh3, Myl12a, Myl12b, Myl2, Myl4, Myl6b, Myl9, Mylk2, Myod1, Myog, Nap1l4, Ndufa3, Ndufa6,
Ndufa9, Ndufb11, Ndufb2, Ndufb3, Ndufb4, Ndufb5, Ndufb6, Ndufc1, Ndufc2, Ndufs8, Ndufv3, Neu2, Nexn, Nol3, Nr1d1, Nrarp, Nrp1, Nudt4, Nutf2, Orai1, P2ry2, Park7, Pdhb, Pdk2, Pdlim3,
Pebp1, Pf4, Pfkm, Pfn1, Pgam2, Pgk1, Pgm1, Pmepa1, Pnrc2, Postn, Ppia, Ppm1a, Ppp1ca, Ppp6c, Prdx3, Psap, Psmb5, Psmc3, Psmd2, Ptma, Ptms, Ptp4a1, Ptp4a2, Rab10, Rab11b,
Rab5b, Rab7a, Rack1, Rara, Bacc1, RGD1562409, Cd36l1, Rhoa, Rnh1, Rpl10, Rpl13a, Rpl18, Rpl26, Rpl27, Rpl28, Rpl36al1, Rpl37, Rpl39, Rpl3l, Rpl4, Rpl41, Rpl6, Rpl7a, Rplp0, Rplp2,
Rps10, Rps14, Rps15, Rps15a, Rps16, Rps17, Rps18, Rps19, Rps25, Rps27a, Rps27l, Rps8, Rps9, Rpsa, S100a4, Scd, Sdha, Sdhaf2, Selenop, Serbp1, Sh2b1, Sh3kbp1, Sirt2, Slc16a1, Slc16a3,
Slc25a3, Slc2a4, Smim12, Smpx, Snn, Snrpb, Sod1, Srebf1, Suclg1, Syngr2, Tecr, Tfrc, Thbs4, Timm17a, Timm23, Tjp1, Tma7, Tmem59, Tnni2, Tomm20, Tpm2, Trim8, Triobp, Tuba1b, Tuba1c,
Tuba4a, Tubb5, Uba52, Ubc, Ubxn1, Uqcrc2, Vdac1, Vegfb, Vezf1, Vim, Ywhag, Zfp36l1, Zftraf1

Gene list: methylprednisolone 6741 rat GSE490 sample 3662
Study: GSE490
